# CPC020 VCAP 24H-carbamazepine-10.0

Organism: Homo sapiens
Source: Enrichr library LINCS L1000 Chem Pert
Set type: genes differentially expressed after treatment with a drug or compound
Resource: https://clue.io/

Up-regulated or higher (28):
- RETREG2 (reticulophagy regulator family member 2)
- NOTCH1 (notch receptor 1)
- PAFAH1B1 (platelet activating factor acetylhydrolase 1b regulatory subunit 1)
- DNAJC9 (DnaJ heat shock protein family (Hsp40) member C9)
- DYNLL1 (dynein light chain LC8-type 1)
- CCHCR1 (coiled-coil alpha-helical rod protein 1)
- ME2 (malic enzyme 2)
- PLS1 (plastin 1)
- LSM14A (LSM14A mRNA processing body assembly factor)
- ATF7IP (activating transcription factor 7 interacting protein)
- CDC45 (cell division cycle 45)
- CAPN10 (calpain 10)
- HMBS (hydroxymethylbilane synthase)
- NUP210 (nucleoporin 210)
- F11R (F11 receptor)
- ING1 (inhibitor of growth family member 1)
- IMPG1 (interphotoreceptor matrix proteoglycan 1)
- GPR161 (G protein-coupled receptor 161)
- ERG (ETS transcription factor ERG)
- APBB2 (amyloid beta precursor protein binding family B member 2)
- FBLN1 (fibulin 1)
- APOE (apolipoprotein E)
- CENPM (centromere protein M)
- FLT1 (fms related receptor tyrosine kinase 1)
- INF2 (inverted formin 2)
- B9D2 (B9 domain containing 2)
- CCDC144A (coiled-coil domain containing 144A)
- BHLHE40 (basic helix-loop-helix family member e40)

Down-regulated or lower (50):
ADCK2, ADGRB1, AMH, ANO10, APOE, APOOL, APPBP2, APRT, ARMC8, ATP5MJ, CAD, CD47, CGREF1, CIAO3, COCH, COL4A6, COL5A1, CRNN, DCAKD, DENR, DLGAP1, DUSP3, FOLH1, GABRG2, GATA1,
GK, GMIP, GPATCH3, GUCY1A2, H2AC8, HGF, HNRNPC, IDS, IL1B, IL27RA, KIF14, KIFBP, LAGE3, MYL9, NALF2, NPAS2, NRG1, PAGR1, PTPRC, SPTAN1, TAF7L, TCF20, TFDP1, TGFBR2, TOMM34
